# STARD3

Organism: Homo sapiens
Source: Harmonizome dataset LINCS L1000 CMAP CRISPR Knockout Consensus Signatures
Set type: gene perturbation
Association: gene-gene associations by differential expression of gene A following perturbation of gene B
Measurement: gene expression by L1000 assay

Increased expression (250):
USP7, SDC2, BEX1, A2M, TM9SF3, MGP, PTCH1, SRSF1, LYZ, HELLS, KIF20A, NFATC3, TMT1A, MT1E, PGC, FOXF1, ID1, TFPI, ANXA5, SIRT3, NUCKS1, PHLDA1, BCHE, FGFR1, CD40,
SLIT2, EIF1AX, SFRP1, NES, S100A2, ALB, NID1, IL7R, HP, C7, SHCBP1, GTSE1, ADORA2B, GPC3, SFTPB, PLTP, MOXD1, SFTPC, ACKR1, GSTT1, LY6D, P4HB, SLC35G2, C4BPA, IL13RA2,
EIF4G1, GLTP, ENO2, HOPX, VKORC1, APOB, SUV39H1, LCP1, ORM1, NR2F2, LMAN1, VWF, HEATR1, DIO2, PGAM1, KIAA0232, CDC42EP4, GSTA4, PRDX2, BARD1, HOXC10, IGF2BP3, SNX7, OLFM1, DMBT1,
BEX3, RELN, OPHN1, CYP2B6, CIT, PAX6, MYBL1, SFTPA2, CYP2C18, DLGAP5, CDCA3, MSX1, UBE2S, STK10, NRN1, TAF15, IL6ST, GGH, ADGRG2, WNT5A, GBA1LP, F2R, APOC2, SPINK5, SYNM,
ITIH2, APOA2, EDNRB, ZFP36L1, PTPRN2, ANP32E, TAGLN2, CLU, CST3, ABCB4, ATP1A1, MECOM, NSD2, FGL1, GANAB, PBK, CHI3L1, MCL1, ADH1C, SPRY2, ADAM19, C1orf174, SCAMP1, ACAT2, HNRNPA3,
KIF14, STEAP3, AKR1B10, SELENOP, OSMR, CEBPA, CA9, COL4A2, THBS4, ELK3, RHOA, CCL19, AURKB, NMT2, LPCAT1, GPSM2, TTR, ECHDC2, LYVE1, KIF5B, ACSL5, FGFR3, TGFBR3, AKAP12, MRPL20,
PDE3B, UGT2B4, CES1, CRK, NCAPG, DMD, AHNAK, CYP2C9, BIRC5, SEPTIN10, KIFC1, NFIB, EFEMP2, CDH2, IFI44L, ELOVL2, BRD2, TRIP13, CPS1, BPIFA1, ARHGAP19, THYN1, ZBTB38, DCPH1, ALDH1A1,
MAGEA12, PURA, KIF11, GATM, TFF3, TNC, APOC3, SFTPD, LPIN2, FCGRT, DYNC1LI2, CMTM6, PAPSS1, HAL, OIP5, RRM1, BST2, PRKAR1A, WWTR1, SPC25, SIAH2, CSRP3, TNKS, GLOD4, DDHD2,
WIF1, CARD8, RAB20, BUD23, TBCD, CFHR2, LAPTM5, NAP1L1, CPB2, TXNIP, APOLD1, FUS, POLE2, ANO1, CD93, RFC2, PTN, IMPA2, CEP55, CADM1, ARHGDIB, RPS6KA3, DYNLRB1, TMEM204, SACS,
KPNB1, STAT3, KCTD12, STK17A, HLA-DPA1, TMPRSS11D, COL9A3, NEMP1, TGFBR2, SPCS3, TMED9, TYROBP, GNAZ, HSD11B1, MMP9, LAMA4, PCLAF, CHRDL1, ASF1B, CGA, JADE1, PRC1, MIA, CSF1R, CENPF

Decreased expression (249):
ASS1, S100A8, MAP7, LCN2, S100A9, DNMT3A, PUF60, DEPTOR, ATF3, COL10A1, EPCAM, HTRA1, INHBA, LXN, CRISP3, AEBP1, KRT19, SPINT2, H1-2, GADD45A, LRRC15, ESRP1, CEMIP, MYB, CTSD,
WT1, AMIGO2, PROM1, LTF, MICAL2, H2BC5, BIK, CASP10, TIMM22, NID2, SFRP4, ARMCX1, BAMBI, DCN, GALNT3, PLAAT3, VCAM1, THBS2, H2AC6, MFAP5, FTH1, SLPI, DNAJC12, KCNS3, NRCAM,
ALOX5, ZBED2, RNF144A, PLAU, HSPA6, RALB, KRT7, CFB, SLC27A2, PTK2, EPYC, SUPV3L1, PTK2B, SUGCT, RRAGD, ECM2, CYP1B1, HSPH1, CAPN3, RAP1GAP2, TNFSF10, ASPN, SPOCK1, TRIB2, GAS1,
AKR1C3, EPB41L4B, CXCL11, NT5E, PLAAT4, SAT1, GPRC5A, GMPR, ST18, CLIC5, CSTA, PIP5K1B, CLDN7, S100A12, PAK1, PXDN, PTGER4, CCN3, SLC15A2, MORC4, KLHL24, BASP1, DIPK1A, KLK10, JUP,
NUAK1, MARCKSL1, HSPA1A, SERPINI1, IRS2, LBH, CSGALNACT1, GREM1, CHAC1, ACO2, ZC3H12A, SEMA3C, BHLHE41, ICA1, PLXNC1, ANTXR1, UBE2L6, ANXA3, MAL, EAF2, SLC39A4, TRAPPC6A, COL11A1, GSDMB, FOSL2,
POSTN, YPEL5, CEACAM6, VCAN, CTSK, IGLL1, OAT, CHST15, FAM117A, GGT1, NUPR1, SMYD3, GALC, TP53I3, GRAMD2B, CLDN3, PPP3CA, SC5D, HSPA2, HPGDS, NVL, SORL1, HDAC9, GJA1, GPNMB,
OPTN, DNAJC6, TSPAN15, AHCY, ITM2C, SORT1, SPINT1, BAZ2B, PRAME, TOX3, CD55, SH2D3A, ANKRD36, BMP7, TFDP2, SCPEP1, VTCN1, UCP2, SCUBE2, COMP, DACT1, SERPINH1, CEACAM8, ISG20, TNNT1,
SLC38A2, SNCA, DNAJB1, PDGFRL, IDO1, ERMP1, AKR1B1, ACTA2, VSNL1, KYNU, CAPG, SOD2, MLPH, PHLDA2, SPR, ACSM3, CCNB1IP1, PPM1H, TRIM29, BEX4, HBD, SULF1, S100A7, PPA1, NAMPT,
AAMDC, CYFIP2, DTX4, HTATIP2, PLK2, MIS18BP1, RSAD2, ACKR3, WASF1, TFRC, SLCO4C1, PDZRN3, TNFRSF21, NOX4, SH3YL1, SNAI2, SURF1, CXCL3, HSF1, CDKN1A, UGP2, EVI2A, GAS6, SYNE3, SIDT1,
RIPK2, ELOVL5, THBS1, ADI1, DCLK1, SCGB1D2, ADD3, RND3, CD2AP, ASPA, BST1, KRT8, ODC1, GUCY1A1, CXCL5, HEPH, TPSAB1, TUFT1, SLC44A4, RHOBTB1, QDPR, ANXA4, PELI2, CEL

Link: https://ncbi.nlm.nih.gov/gene/10948
